Polybrominated Diphenyl Ethers Pbdes GSE111203 2
Homo sapiens, Enrichr library RNAseq Automatic GEO Signatures Human

Study: GSE111203
Set type: genes differentially expressed between conditions of a GEO RNA-seq study

Up-regulated or higher (250):
AARS1, ACTB, AHSA1, ANAPC1, ANLN, ANP32B, ARHGAP11A, ARL6IP1, ASF1B, ASPM, ATAD2, AURKA, B4GALNT1, BIRC5, BRCA1, BRIP1, BUB1, BUB1B, C1orf226, CBX5, CCNA2, CCNB1, CCNB2, CCT5, CDC20,
CDC25B, CDC45, CDCA2, CDCA3, CDCA5, CDCA8, CDK1, CDK2, CDK5RAP2, CDV3, CELSR2, CENPA, CENPF, CENPI, CENPN, CENPO, CEP55, CIP2A, CIT, CKAP5, CKS1B, CKS2, CLSPN, COL12A1, CSE1L,
CXCL12, DBF4, DDX11, DDX39A, DEK, DEPDC1, DHFR, DIAPH3, DKK1, DLGAP5, DNAJC9, DNMT1, DSCC1, ECT2, EIF4G2, ESPL1, EZH2, FANCA, FANCD2, FANCI, FDFT1, FDPS, FEN1, FKBP4, FOXM1,
GARS1, GAS2L3, GEN1, GINS1, GINS2, GJA1, GPSM2, GREB1, GTSE1, H1-0, H1-10, H2AX, H2AZ1, HDGF, HJURP, HMGB2, HMMR, HNRNPAB, HNRNPL, HSP90AA1, HSPA8, HSPB8, HSPD1, HSPH1, IARS1,
IGFBP4, INCENP, IQGAP3, KCNK6, KIF11, KIF14, KIF18A, KIF18B, KIF20A, KIF23, KIF2C, KIF4A, KIFC1, KNL1, KNSTRN, KNTC1, KPNA2, KPNB1, LBR, LDHA, LIG1, LMNB1, MAD2L1, MASTL, MCM10,
MCM2, MCM4, MCM7, MCM8, MDC1, MELK, MKI67, MTHFD1, MYBL1, MYBL2, MYOF, NASP, NCAPD2, NCAPD3, NCAPG, NCAPG2, NDC1, NDC80, NEMP1, NEURL1B, NOLC1, NOP56, NPY1R, NRIP1, NSD2,
NUCKS1, NUCLEOLIN, NUP205, NUSAP1, ORC1, PAICS, PCNA, PDZK1, PEG10, PGR, PHGDH, PHTF1, PIF1, PKIB, PLK1, PLK4, POLA2, POLD1, POLE, POLE3, POLQ, PRC1, PREX1, PRKDC, PRR11,
PRSS23, PSMD11, PSRC1, PTP4A1, PTTG1, RAB31, RACGAP1, RAD21, RAD51C, RAD54L, RAPGEFL1, RBBP8, RECQL4, RERG, RET, RFC5, RFWD3, RIMS4, RNASEH2A, RRM2, SACK1D, SDC2, SDK2, SFPQ, SFXN2,
SHCBP1, SIAH2, SKA3, SLC39A8, SLC7A1, SLC7A5, SMC1A, SMC4, SPAG5, SPDL1, SSRP1, STIL, STMN1, SYNE2, TACC3, TCOF1, TFRC, THBS1, TICRR, TK1, TMEM64, TMPO, TOP2A, TOPBP1, TPBG,
TPD52L1, TPX2, TRIP13, TROAP, TSKU, TTF2, TTK, TUBA1B, TUBA1C, TUBB, TUBB4B, TUBB6, TUBD1, TYMS, UBE2C, UBE2S, UBE2T, UTP20, WDHD1, WDR62, XPOT, XRCC2, YARS1, ZWILCH, ZWINT

Down-regulated or lower (250):
FAT1 ACAD11 POTEKP NBEA SIDT1 EFR3B ERBB2 GRN SELENBP1 EEIG2 ATP8A1 LDOC1 DCAF4 MME PPP1R3C ID2 ACSL3 DCLK1 TMEM150C PCSK6 CDC50A FAM107B TXNIP CAMK1D SLC23A2
MIMS2 CRIP2 SEZ6L2 YPEL2 SSH3 MYO1B MID2 POTEI DDIT4 NOTCH3 FBXL20 RNF43 MATN2 SHANK2 FURIN GUCY1A2 UBE2H TSC22D3 PJA2 CRABP2 COL4A5 BACE1 POLI CCNG2 SHROOM3
CDK6 DMXL1 NFAT5 PIEZO1 NUAK1 ARHGAP8 ZNF467 RAB3D TSPYL2 TMOD2 CDKN1A GOLGB1 NAV3 AHNAK MAP1B EFNA1 N4BP3 TPT1 RBL2 TP53INP1 PINK1 ZNF704 ADIPOR2 PBX1 GATA3
YPEL3 BMP7 CIRBP BTG2 SPANXA1 TPM4 ERBB4 ABCG1 ITPRIPL2 RFX5 NFKBIA BCAM STC1 SATB1 EEF2 ALCAM CHST15 H2BC21 CREBRF DIP2C RETREG1 TRERF1 TBC1D9 LDLRAD4 PTPRK
RHOC ATP8B2 BCAS1 PATJ LIN7A PABPC1 H3C14 PRKCD CDYL2 KAT2B KDM6B NEDD4L PMP22 ABCC5 ATOSA BAK1 H2AC19 SMAD3 SDC4 NRBP1 CLSTN2 HBP1 ERBB3 BAG3 KDM5B
CHD6 MYO6 GPER1 KLHL24 ATP9A NPNT SH3BGRL HMCN1 YPEL5 MYH9 TTC3 KDM4A MYH14 PTMS ZNF217 ZBTB10 EPB41L5 ZKSCAN1 RAB5B FBP1 PRSS8 PBXIP1 HEBP1 PNRC1 SYTL2
SESN3 CMYA5 SPANXA2 IGSF3 MKNK2 CERS2 PSD3 H4C15 GPRC5A LRP10 TULP4 NBR1 LXN PMEPA1 IGFBP5 SLC25A29 CDH3 ESR1 TACC1 CALCOCO1 PRKG1 MT-CO1 PIK3R3 LTBP3 H2BC18
MXD4 NELL2 H4C8 MMP16 PRPH BMPR2 C14orf132 VPS13B H3C10 LRBA ATP2B1 PAQR5 ANK3 S100A10 FAM171B EIF4B BMF EFHD1 DYRK1B LAMB2 TIMP3 RBM3 SRGAP1 ITGB4 TANC2
H2AC6 BCAS3 TOM1L2 SLFN5 SALL4 SPATA20 ATP7B BASP1 CORO2A BTG1 TMC4 PLEKHF2 CLU ARSD MUC16 PLEC CTDSP2 GRAMD1A NCOA3 CPT1A WNT2B PLPP2 TMTC2 SMIM14 TNS3
H3C15 KIAA0513 TMEM181 TNRC18 NPAS3 AHNAK2 RXRA JUP BLTP1 L1CAM APBB2 DDR1 EFEMP1 QSOX1 FBN2 PCSK2 SPDEF KIAA0319L NCOA2 CKB TMEM205 INSR SEMA4C NEBL TSPAN31
